AZD-8055_NCI-H661
Homo sapiens, Harmonizome dataset Tahoe Therapeutics Tahoe 100M Perturbation Atlas

AZD-8055 perturbation in NCI-H661 cell line (Tahoe Therapeutics)

Set type: drug perturbation
Association: gene-drug perturbation associations by differential expression of gene following drug perturbation
Measurement: gene expression by RNA-seq

Increased expression (100):
- COL11A1 (collagen type XI alpha 1 chain)
- FNDC3B (fibronectin type III domain containing 3B)
- PCLO (piccolo presynaptic cytomatrix protein)
- SRP54 (signal recognition particle 54)
- IMMP2L (inner mitochondrial membrane peptidase subunit 2)
- ARID1B (AT-rich interaction domain 1B)
- HCN1 (hyperpolarization activated cyclic nucleotide gated potassium channel 1)
- KMT2E (lysine methyltransferase 2E (inactive))
- PARD3B (par-3 family cell polarity regulator beta)
- KDM3A (lysine demethylase 3A)
- SAMD4A (sterile alpha motif domain containing 4A)
- SEMA3C (semaphorin 3C)
- STAG2 (STAG2 cohesin complex component)
- RPS2 (ribosomal protein S2)
- ADGRL3 (adhesion G protein-coupled receptor L3)
- GLS2 (glutaminase 2)
- ANKRD33B (ankyrin repeat domain 33B)
- CCN2 (cellular communication network factor 2)
- CDH19 (cadherin 19)
- GPCPD1 (glycerophosphocholine phosphodiesterase 1)
- MED13L (mediator complex subunit 13L)
- RAD51B (RAD51 paralog B)
- HSP90B1 (heat shock protein 90 beta family member 1)
- BMPR2 (bone morphogenetic protein receptor type 2)
- CTNNA3 (catenin alpha 3)
- MYH9 (myosin heavy chain 9)
- ARB2A (ARB2 cotranscriptional regulator A)
- WNK1 (WNK lysine deficient protein kinase 1)
- ZFAND3 (zinc finger AN1-type containing 3)
- ELF2 (E74 like ETS transcription factor 2)
- TRA2A (transformer 2 alpha homolog)
- PARD3 (par-3 family cell polarity regulator)
- SKIC3 (SKI3 subunit of superkiller complex)
- ANK2 (ankyrin 2)
- ADGRL2 (adhesion G protein-coupled receptor L2)
- CDC14A (cell division cycle 14A)
- PHF3 (PHD finger protein 3)
- HS3ST5 (heparan sulfate-glucosamine 3-sulfotransferase 5)
- RICTOR (RPTOR independent companion of MTOR complex 2)
- KMT2C (lysine methyltransferase 2C)
- ZC3H12B (zinc finger CCCH-type containing 12B)
- EEF2 (eukaryotic translation elongation factor 2)
- DYRK1A (dual specificity tyrosine phosphorylation regulated kinase 1A)
- CAMK2D (calcium/calmodulin dependent protein kinase II delta)
- HSPA5 (heat shock protein family A (Hsp70) member 5)
- UBN2 (ubinuclein 2)
- CRIM1 (cysteine rich transmembrane BMP regulator 1)
- TTC28 (tetratricopeptide repeat domain 28)
- PSME4 (proteasome activator subunit 4)
- CAMTA1 (calmodulin binding transcription activator 1)
- TSC22D2 (TSC22 domain family member 2)
- RBMS3 (RNA binding motif single stranded interacting protein 3)
- SLC2A3 (solute carrier family 2 member 3)
- HMCN1 (hemicentin 1)
- PDIA3 (protein disulfide isomerase family A member 3)
- VMP1 (vacuole membrane protein 1)
- RBM33 (RNA binding motif protein 33)
- HYCC1 (hyccin PI4KA lipid kinase complex subunit 1)
- FAM171B (family with sequence similarity 171 member B)
- RYBP (RING1 and YY1 binding protein)
- WSB1 (WD repeat and SOCS box containing 1)
- CUX1 (cut like homeobox 1)
- SNX6 (sorting nexin 6)
- SREBF2 (sterol regulatory element binding transcription factor 2)
- SP3 (Sp3 transcription factor)
- COG5 (component of oligomeric golgi complex 5)
- CTBP2 (C-terminal binding protein 2)
- EEF1A1 (eukaryotic translation elongation factor 1 alpha 1)
- NCOA2 (nuclear receptor coactivator 2)
- TLK1 (tousled like kinase 1)
- GULP1 (GULP PTB domain containing engulfment adaptor 1)
- NCAM2 (neural cell adhesion molecule 2)
- IGF2BP2 (insulin like growth factor 2 mRNA binding protein 2)
- HIVEP2 (HIVEP zinc finger 2)
- YAP1 (Yes1 associated transcriptional regulator)
- UBR5 (ubiquitin protein ligase E3 component n-recognin 5)
- FBXO11 (F-box protein 11)
- MED12L (mediator complex subunit 12L)
- NRDC (nardilysin convertase)
- MAP4K4 (mitogen-activated protein kinase kinase kinase kinase 4)
- LUC7L2 (LUC7 like 2, pre-mRNA splicing factor)
- SETD2 (SET domain containing 2, histone lysine methyltransferase)
- NHSL1 (NHS like 1)
- HNRNPC (heterogeneous nuclear ribonucleoprotein C)
- FOXO1 (forkhead box O1)
- ISG15 (ISG15 ubiquitin like modifier)
- GFPT1 (glutamine--fructose-6-phosphate transaminase 1)
- SLC71A1 (solute carrier family 71 member 1)
- LRPPRC (leucine rich pentatricopeptide repeat containing)
- NBAS (NBAS subunit of NRZ tethering complex)
- ITGB1 (integrin subunit beta 1)
- ARFGEF2 (ARF guanine nucleotide exchange factor 2)
- TNRC6A (trinucleotide repeat containing adaptor 6A)
- CPLANE1 (ciliogenesis and planar polarity effector complex subunit 1)
- CANX (calnexin)
- POLR2B (RNA polymerase II subunit B)
- RPL3 (ribosomal protein L3)
- PDS5A (PDS5 cohesin associated factor A)
- STK38 (serine/threonine kinase 38)
- CCNG2 (cyclin G2)

Decreased expression (100):
VIM, TMSB10, PCDH9, GAPDH, TOP2A, GPC3, NUCKS1, PHIP, CDH10, MKI67, TPT1, HSPD1, GNAS, PPP1R12A, MYL12B, PGK1, RPLP1, RAI1, RPL35A, CDH6, CADM2, ENO1, TUBA1B, NCOR1, GNB1,
MARCKS, H1-0, RAD21, VCL, NFE2L2, SFRP4, SSR3, YES1, RPL23, CNRIP1, ARL6IP1, TXNRD1, ERO1A, COL1A2, BNIP3, SGO2, COL5A2, ROBO1, ARHGAP24, HNRNPA2B1, KIF4A, DEK, HMGB1, RPL34, FTL,
S100A9, RPL19, ITGAV, ZFPM2, MAML2, ATP2B1, S100A10, ROCK1, FOXP2, CENPF, HNRNPD, CCDC102B, COLGALT2, BPTF, RPS27A, YBX1, RPS21, ZNF207, SYT1, CALM1, VDAC1, VPS72, ANKRD12, CBX3, RPS4X,
BAZ2A, PHACTR4, DST, CDC42BPA, PEG10, SMURF1, SPTSSA, CXADR, PFN1, USH2A, SCD, TENM2, SAMD11, ZFP36L1, SEMA3A, CALU, CCDC88A, FBXO27, TMEM123, DNAJC1, RPLP0, BUB1, ROMO1, SCAF11, PHF20
